Organism: Mus musculus
Source: Enrichr library HDSigDB Mouse 2021
Set type: gene signatures collected for Huntington's disease research
Resource: https://www.hdinhd.org/

Genes (147):
Abhd12, Ak1, Alad, Alas1, Aldoa, Ankrd34a, Apbb1, Arfip2, Arpc4, Atg101, Atp6v0b, Aurkaip1, B4gat1, Bcl7b, Bdh1, Cacfd1, Camk1, Cd81, Cdc34, Cdc37, Cdipt, Cend1, Ciao2b, Clec2l, Commd9,
Comt, Cops7a, Coro1a, Ctdnep1, Cuta, Cygb, Cystm1, Cyth2, Dad1, Dctn3, Ddt, Dipk1b, Dnpep, Dok5, Drg2, Dtnbp1, Eef1a2, Eif2b2, Eif3k, Eif4h, Eipr1, Emc4, Eri3, Ethe1, Fkbp2,
Get3, Gnl1, Grp, Gsk3a, Hdac11, Hyal2, Jpt1, Kctd13, Klhdc3, Krtcap2, Lamtor2, Letm1, Lgals1, Maea, Map1lc3b, Map2k5, Mapre3, Med11, Med27, Mrpl28, Mrpl36, Mrps11, Mrps7, Mtch1, Mtx1,
Myg1, Naxd, Ncaph2, Ndufa11, Ndufs8, Neu1, Nt5m, Nubp2, Nudt16l1, Nxph3, Olfm2, Os9, Otub1, Pdap1, Pdk2, Pef1, Pelo, Pi4k2a, Pkm, Polr2c, Polr2e, Polr2f, Polr2h, Polr2j, Ppp5c,
Prcc, Prdx5, Psap, Rab11b, Rab3a, Rab5c, Retreg2, Rnasek, Rnd1, Rnf26, Rps19bp1, Rpusd1, Rtf2, Rtl8a, Samd1, Sf3b2, Sf3b4, Shf, Shisa5, Slc25a18, Slc45a1, Smpd1, Srm, St3gal5, Stk25,
Stx1a, Stx6, Sult4a1, Taldo1, Tecr, Timm50, Tkt, Tm2d2, Tmem222, Tmem59l, Tmub2, Tor1a, Tubb3, Tubb4a, Tubg1, Txn2, Ubac2, Ubl7, Urm1, Wbp2, Wdr74, Zswim1

Set: Cortex RNA M10 Module (Purple) PMID26900923
Study: PMID:26900923
